Organism: Homo sapiens
Source: Enrichr library LINCS L1000 Chem Pert
Set type: genes differentially expressed after treatment with a drug or compound
Resource: https://clue.io/

Up-regulated or higher (23):
ADH5 AKT1 ANO10 AP3S2 APOE BGN BIRC2 C5 CCR9 CD3E CDKN2D CLCA2 COLGALT2 DR1 DYNC1LI2 GGA1 GRN GTF2H3 HEBP1 MMP1 NOSIP PTK2B TLCD3A

Down-regulated or lower (13):
ERAP1, CCNC, API5, TBC1D1, PRR14, CNOT7, KIF18B, COPS7B, KRT31, COPZ1, HSPG2, IFNGR1, TIMM9

Set: CPC012 PC3 6H-BRD-K72615639-10.0
